estradiol 5757 human GSE24592 sample 3347
Homo sapiens, Enrichr library Drug Perturbations from GEO

Study: GSE24592
Set type: genes differentially expressed after treatment with a drug or compound
Resource: http://www.ncbi.nlm.nih.gov/geo/

Up-regulated or higher (331):
TPD52L1, AEN, PLEKHA1, PSMB9, FAM169A, HOXC5, CCL20, NOLC1, NOL4, MAOA, SLC7A5, PARM1, UGT2B15, TGFBR3, RUBCNL, MYBL1, STIP1, KIF2C, IRS2, TLR2, UGDH, BLMH, GDF15, KCNV1, AAMP,
GATC, TXNRD1, DOCK4, GULP1, MAFF, BCL2A1, UBE2S, GREB1, MIR22HG, NIP7, CDC37, GLUL, BAG2, TCIM, S100P, AMFR, NFKB1, FST, DHCR7, ABCG2, ZNF551, DKC1, ENDOD1, PPIF, SLC16A6,
UGT2B28, GSN, CXCL1, CXCL3, RNASE4, SLC27A2, LIF, FGD6, CPNE3, AOX1, TWNK, LAMB3, SYNE3, ICAM1, NBPF20, FBLN5, PNP, PLPP3, SERPINE2, CRIM1, DDX10, TENT5A, JAK1, ITCH, ADM,
BASP1, SGK3, COCH, ETS2, MAP3K8, ZWILCH, FKBP14, MOCOS, PLAC1, DCAF13, MYBPC1, TMEM158, SERPINA3, MPDU1, PSTPIP2, UTP20, CTSV, MAMLD1, MIS18BP1, KLRC3, FHL2, NAA15, CD83, AIDA, HOXC13,
POGK, MED18, EIF5A, RHBDF2, DCAF16, BRIP1, ZFY, PLAT, ATF7IP2, MYOF, TNFSF15, SQLE, PAPSS2, CP, BRCC3, HSP90AB1, CTPS1, RGS16, CSGALNACT1, SLC7A6, ZNF124, CEBPD, UCK2, POP1, ADCY3,
GPHN, HELLS, TMA16, SEMA3C, B3GNT2, RUVBL1, MANF, PROM1, NRIP1, SNHG3, CHEK1, HSP90B1, SLC19A2, MGAT4A, AKIRIN1, AKR1C3, MAP3K2, RLN2, EGLN3, EPB41L3, DEPDC1, CREB5, MYDGF, CPAP, SAMD9,
PGR, GRIA2, MCM10, F5, SLC26A2, IL17RB, FN1, TFF2, SGK1, CXCL10, TANK, UCHL3, ABHD2, KLRC1, NR3C1, MANEA, ZNF331, CXCL2, MMP13, GEM, ZBTB38, TUBB2A, MMP10, SLC35F2, ANG,
AP1S1, NAP1L2, AKR1C2, RAI14, NOP56, ENO1, SEC14L2, RAB31, RABAC1, CXCL8, HSPD1, SLCO4A1, HSPB8, TFPI2, COL21A1, PCP4, WNT5A, TNFAIP3, BFSP2, AGR2, SLC7A11, SOD2, MRPL12, UBE2H, CDC6,
NFE2L3, FGB, BTN3A2, DHX9, CHML, FNDC3B, CCN5, PMAIP1, STC2, MBTPS1, SDC2, LAMC2, COA7, NME1, ZFYVE21, OSGIN1, ELF1, HOXC4, PPM1G, GAL, USO1, ENTREP1, KLF4, C14orf132, HOXC6,
RHOBTB3, TIPARP, SIK1, EEA1, UGT1A10, SCYL2, CADPS2, WWC2, BATF, CCL2, GBP1, MATK, CGA, FJX1, SGPP1, PRMT1, TMED2, SPIN1, DEPTOR, GPRC5A, TMPRSS3, PEG10, CXCL11, MRPS12, GNA14,
ORC1, ADAMTS1, OSMR, CDCA8, EIF4G1, FOS, APOL1, CDCA3, WNT4, CYP26B1, ATF3, RELB, CDK9, DDX21, PLCL1, SSR3, SLC39A14, PGD, ELOVL2, AKR1C1, SPECC1L, NPY1R, MYC, GALNT4, DNAJB9,
PAK1, IFRD2, KMO, SIAH2, FKBP4, ISG20, ZNF654, CHEK2, ABT1, TSPAN5, CA12, CAV1, MAT1A, REEP1, PPP1R9A, PLOD2, PTGS2, SLC3A2, DEFB4A, PARP1, CYP51A1, EDEM3, NR4A2, EGF, ID1,
SLC2A6, PRSS23, TTR, MAN1A1, FICD, CHRNA5, FGG, EPRS1, AREG, CA8, LRP8, PARD6B, OLFML3, CXCL12, EGR3, SAA2, TNF, IFNGR1, UBE2W, PSMC3, MMP1, OPA3, PCYOX1, OPN3, TCN1,
WDR74, ENPP2, COLGALT1, TLCD3A, BIRC3, EIF2S3

Down-regulated or lower (269):
MAN1C1, FAM114A1, KIAA0513, MB, MMD, SLC4A8, MGC12488, ZNF750, CRYBG1, REPS2, SIRT2, PTH2R, CTSK, ATP2C2, GAS1, SGCG, VEGFB, CTSH, RPRD2, NSUN6, TESMIN, EHD3, CTNND2, NR1H2, TM4SF1,
SEC14L5, CRISP3, LOC100510692, RASL11B, MSMB, MYO15B, SLC46A3, ATP6V0E2, ALDH4A1, TMEM131L, PADI2, ECI2, RAPGEF4, CERK, FGGY, TNS2, CYP4B1, ECH1, COL4A5, CLCA2, EFHD1, GRAMD1C, AGBL2, CLSTN3, IFI44L,
CLMN, CALML5, ATP8A1, WBP2, DHRS3, NPIPB15, LMO3, EPN3, ADGRL2, ALAD, CHD3, RPS6KA5, CCNO, CORO1B, TP53TG3B, ABCC5, ZNF329, INHBB, ZNF137P, CRELD1, VPS9D1, ZNF211, ZNF423, GLYR1, TMSB15A,
BCAM, PRR5-ARHGAP8, FAAH, PACSIN3, SPANXC, ACSS3, TSPAN8, TMEM62, PVALB, H2AC6, SORL1, ENC1, BLNK, ORAI3, KRT81, BLOC1S1, DZANK1, LOC155060, ROGDI, PTK7, TBC1D17, MUC6, SATB1, HEY1, CSTA,
OR7E14P, EPHB4, RCAN2, CERS4, ABCB4, RMND1, HILPDA, SRGAP2, RAB29, CEL, PPOX, UCN, PHYH, VTCN1, ODAM, GCNT1, SLC15A2, MIPEP, PPP1R3C, INPP5J, RASA4, SLC4A3, CRAT, RPRM, PTPN13,
RBKS, MICU1, RIN2, LIN7B, CTSF, ATP6V0A4, SYCP2, SIDT1, ADAM2, RGL1, CNKSR1, BIK, ZNF862, ANGPTL4, LIN7A, BCAS1, PALM, PLAG1, GRB14, SMIM14, CSAD, MKS1, TGFB3, ATP7B, TBX3,
CELSR3, MBOAT2, MAP3K3, ACKR3, SYT17, CARD14, LOC100272216, NELL2, SLC26A6, BBS1, TRIM45, C1QTNF3, KIF13A, FAM53B, GNE, CYP2C8, GGT1, HCFC1R1, FBXL7, FOLH1B, RTN2, CEACAM6, LDOC1, ING4, UCP2,
GLCE, RUNDC3B, HOPX, ANAPC2, NUDT6, LIMA1, PDZD2, LYPD3, CTDSP1, PALMD, CFD, GOLGA2P5, HCAR3, FGF13, ACP3, SLC12A5, IRF6, SLC4A2, IL1R1, LINC00597, IQSEC1, MRNIP, TUBG2, HPX, FAM86C1P,
PRODH, BRD3OS, FBN2, LOC100507424, SLC67A1, PIK3IP1, MARK4, SSBP2, LYRM9, BMP4, SAP30L-AS1, CDK20, SASH1, SLC2A10, INPP4B, SLC24A3, APOLD1, VPS37A, TRIM62, HDAC7, NAIP, BAHCC1, PMP22, SCN11A, SOAT2,
SPANXB1, ABCC4, ASB9, PRSS22, ELF5, ZNF185, C1orf56, PLEKHB1, LIN37, SELENBP1, COL9A2, CNN2, SF3A2, SLC6A16, GNAI1, GDI1, BAMBI, ACP6, SYF2, MMP15, SUOX, ADGRB2, NDRG1, CLC, MAST3,
ZNF804A, RAB26, CLGN, SOX13, VEGFC, FBP1, SIX1, MT1F, JAM2, NEIL1, RETREG1, RNF43, RTN1, MOSPD2, CAMK2N1, CCDC28A, NEDD4L, STON1, PLEKHF1
